Microrna-21 K-Ras-Driven Models Pancreatic GSE138771 1
Mus musculus, Enrichr library RNAseq Automatic GEO Signatures Mouse

Study: GSE138771
Set type: genes differentially expressed between conditions of a GEO RNA-seq study

Up-regulated or higher (250):
2510009E07Rik, Abcc9, Abcg3, Adamtsl1, Adcy4, Adgb, Adgre1, Adgrl4, Aif1, Aoah, Ap1s3, Apoe, Arg1, Arhgef15, Arl11, Atp1a3, Avpr1a, Batf, Bcl2a1a, Bcl2a1b, Bcl2a1d, Bdkrb2, Bgn, C1qa, C1qb,
C1qc, C1qtnf2, C1qtnf5, C5ar1, Ca4, Cadm3, Catsperb, Ccl12, Ccl3, Ccl6, Ccm2l, Cd177, Cd200r1, Cd244a, Cd248, Cd300c2, Cd300ld, Cd34, Cd80, Cd93, Cdh5, Ch25h, Chl1, Cldn5, Clec14a,
Clec4a3, Clec4d, Clec4e, Clec4n, Clec5a, Cmklr1, Col13a1, Col15a1, Col1a1, Col1a2, Col3a1, Col5a1, Col5a2, Col6a2, Coxfa4l2, Csf1r, Csf2rb, Cstdc4, Ctss, Cxcr2, Cxcr4, Cyp4f18, Dchs1, Dipk2b, Ednrb,
Emcn, Emid1, Emilin1, Eng, Entpd1, Erg, Exoc3l2, F7, Fam110d, Fam167b, Fcer1g, Fcgr1, Fcgr4, Fcrlb, Fgd5, Fgr, Fibin, Filip1, Fndc1, Foxs1, Fpr2, Fstl1, Gfpt2, Gli2, Gm11427,
Gm13722, GM14548, Gm5150, Gng11, Gpihbp1, Gpr171, Gpr65, Gpx7, Grem2, Gucy1a1, Gucy1b1, Hbb-bs, Hck, Heyl, Hic1, Higd1b, Hk3, Hspb8, Htr7, Icam2, Ifitm6, Igsf6, Il1r2, Il6, Itga9,
Itgam, Jph2, Kcna5, Kcng2, Kcnj8, Kcnk13, Lair1, Ldb2, Lilra5, Lilrb4a, Lox, Lrrc25, Lrrc32, Lrrn2, Ltb4r1, Ly86, Lyz2, Mafb, Mcemp1, Hgf, Mmp8, Mpeg1, Mrc2, Mrgprf, Ms4a14,
Ms4a6b, Ms4a6d, Msr1, Myct1, Myo1f, Ncf4, Nfam1, Nkd1, Nlrp1b, Nlrp3, Nos2, Nos3, Notch3, Notch4, Nxpe2, Oas1a, Oas1g, Osm, P2ry13, Pcdh12, Pdgfrb, Pf4, Pik3r6, Pira1, Pira2,
Pknox2, Plvap, Postn, Ppp1r3d, Prkg1, Prtn3, Ptger2, Rab44, Rem1, Retnlg, Rgcc, Rgs1, Rgs18, Rnf180, Robo4, RP24-176A1.3, S100a9, S1pr3, Samsn1, Scarf1, Scimp, Sdk1, Selenow, Sla, Serpine2,
Sh3bgrl3, Siglece, Sirpb1a, Sirpb1b, Sirpb1c, Slc13a3, Slc15a3, Slc2a13, Slfn1, Snai1, Sncaip, Sox18, Sparcl1, Spi1, Spon1, Srgn, Srpx, Srpx2, St8sia2, Stab1, Sycp2, Tarm1, Tcf4, Tfpi2, Thy1,
Tie1, Tifab, Tlr13, Tlr8, Tmem119, Tmem273, Tnfsf14, Tpbgl, Trem1, Trem3, Trex2, Trpc6, Tshz3, Tspan18, Tyrobp, Unc45b, Vav1, Vsig4, Vstm4, Vwf, Wfdc21, Wnt2, Wscd1, Zfp366, Zfp488

Down-regulated or lower (250):
Adnp2, Mpp1, Prrc2b, Exo1, Mcm4, Bub1b, Gtf3c4, Gm12918, Suclg2, BC055324, Nusap1, Sqle, Kif20a, Ipo9, Fanci, Nsdhl, Xrcc6, Knstrn, Uap1l1, Fh1, Fads2, Wasf1, Als2, Fancd2, Scpep1,
Ticrr, Vegfb, Gm28437, Hjurp, Srbd1, Ercc6l, Stard4, Trap1, Vps35l, Ppm1f, Dvl2, Elovl6, Cenpi, mt-Nd2, Eif4g1, Paics, Paip2b, Xpo5, Ruvbl1, Bcl2l13, Mdc1, Fdps, Kif4, Tanc1, Chaf1b,
Kif22, Cstf2, Ncaph, Mmab, Psat1, Pmpca, Fads1, Gm5537, Rfc4, Fah, Mrpl39, Tpp2, Sapcd2, Lss, Sack1d, Gart, Ppp1ccb, Usp46, Pole, Mvk, Fem1b, Mthfd1, Cth, Sod1, Eif2b5,
Snrnp200, Gm1866, Ssrp1, Kifc1, Sp1, Crkl, Oip5, Gm9013, Fat1, Foxf2, Aqr, Anln, Dnmt1, Gm7488, Sgo1, Tti1, Lbr, Kif11, Pdcd11, HIST1H2AP, Tfdp1, Ltn1, Fancb, Ckap5, Xrcc5,
Pmpcb, Prpf8, Pcna, Uba1, Champ1, Micu1, Cnot1, Hcfc1, Rrn3, Zc3hc1, Zc3h7b, Gas2l3, Ralgapa2, Prkci, Cdk5rap2, Cluh, Got2, Nup214, Plk1, Nup188, Atic, Zwilch, Acaca, Nup160, Dut,
Topbp1, Hspd1, Ide, Supt3, Mcm7, Lonrf3, Rcl1, Mcm10, Mrps2, Ccnb2, Anapc1, Cdc20, Lamc1, Bltp3a, Cdc45, Nup133, Rnf26, Pdp2, Babam1, Gcat, Eif3c, Dars1, Knl1, Ube4b, Bri3bp,
Psmd2, Ilf3, Slc25a1, Pold2, Suclg1, Rsl1d1, Cat, Lrpprc, Polr1a, Vps13a, Gm6170, Prep, Cdk1, Nedd4, Diaph3, Nde1, Snap47, Asns, Gm28036, Ncapd2, Ckap2l, 4933408J17Rik, Eif4b, Rpa1, Syde1,
FUT10, Dnmbp, Iars1, Aldh18a1, Nup107, Arhgap11a, Iqgap3, Nop14, Aurka, Msh6, Niban1, Atp5po, Tfrc, Ppp2r5d, Mastl, Ttk, Impdh2, Cdc25b, Polr1b, Elp4, Neo1, Scd2, Rif1, Kif2c, Mtmr4,
Pitrm1, Pcsk9, Gm2223, Cenpv, Cand1, Dtl, 5830417I10Rik, Ttf2, Gspt1, Gm10233, Ttc21b, Wdr76, Tbc1d31, Qser1, Pomt1, Rpap1, Prkca, Nup205, Huwe1, Ncapd3, Aldh9a1, Rad51, Npat, Polh, Parpbp,
Cyp51, Ect2, Dcaf1, Msh2, Arhgap19, Kif18a, Spg11, Insig1, Acat2, Gm13237, Adk, Tmpo, Naf1, Farp2, Aspm, Ube2l3, Snd1, Depdc1b, Rfx7, Xylb, Tmem209, Umps, Ndc1, Chaf1a, Ebp
